Organism: Homo sapiens
Source: Harmonizome dataset CM4AI KOLF21J CRISPRi Gene Perturbation Atlas
Set type: gene perturbation
Association: gene-gene perturbation associations by differential expression of gene A following perturbation of gene B
Measurement: gene expression by RNA-seq

Increased expression (249):
CT55, UBXN10, YIPF7, CORO6, GJB1, NUTM2D, TMEM132E, PRDM6, CDRT15L2, EFCAB9, FMO1, ZAR1L, ARHGAP15, IRAG2, AMIGO1, SLC26A4, ADAM29, MAP3K7CL, STPG3, GHRH, EPCIP, LPO, RSPO3, ADH1A, OLIG2,
KNG1, BATF, GABRA4, PCDHB6, TYRP1, OR10A2, PRELP, EPPIN, NCF4, SOX17, GIMAP4, ARSF, SLC9C2, SPAG8, DSPP, ANXA2R, PITX1, LOXL4, ASCL5, GALNT5, AOC1, NWD2, CPLX3, NMNAT3, DEFB106B,
SFTPB, CACNG1, TMEM121, ARRDC5, ANKK1, SOWAHB, OC90, STOML3, SPMIP11, HAO2, MYH8, RD3, ELOVL3, XKR3, GPR37L1, OSTN, ACE2, ASZ1, EIF2S3B, GMCL2, LINC02268, NHERF4, DEFB109B, H4C15, H3C3,
CLEC20A, CFAP206, CCDC190, TBXT, BEST3, FRK, IL12RB1, LOC390937, ERAS, PIGZ, HABP2, SRPX2, CFHR4, EGFLAM, ZSCAN5B, PRB4, PCDHB11, IL7R, SAMD11, TACR2, RNF113B, TPTE, MSX1, CBLN3, THPO,
PTGDR2, IZUMO3, PLEKHS1, ANKRD63, CYP1A2, TAS2R50, BPIFB4, GML, CTBP2, APOC2, APOC4, ANKRD61, AQP7, BTNL2, CMTM5, MORC1, ZNF132, AKR1B15, EREG, COX6A2, OR56A3, KCNS1, CLEC4C, IRGM, PRSS37,
LYZ, NKX6-2, GPR142, GAS2L2, ADAM18, GJC2, SLC36A2, SIGLEC15, CLEC9A, VSTM1, DRD1, DSC1, IL13, ACKR5, SLC22A24, ANKS4B, FBXO47, PRPH, GSDMC, OXER1, AQP1, RNF148, GPRC5D, MLC1, CAPNS2,
HEPACAM, GPBAR1, VCAM1, DEFB134, NUTM2F, VTCN1, OR51I2, GREM1, SNTN, APOL6, PRND, LRRC74B, CD177, HSPB9, HSPB7, PRSS57, CCDC27, REN, PLGLB1, ZNF593, TIRAP, ACAT1, JPT2, TWF2, GPR87,
LRCH3, SLC35E1, AQP3, C19orf12, FAR2, SFT2D3, PPP2R3A, RBSN, PKP1, GNPNAT1, EFCAB12, ZNF81, TEX101, PSMA4, MIPOL1, CXCL12, H2AC7, DMAC1, COQ8B, TACR3, B3GAT1, TMEM191C, PCDHGC3, OR2AG2, DRC3,
CASQ1, RSPH14, GREP1, TGM1, KIAA2012, BRINP2, TBC1D2, FOXA2, H3C13, UBAP2, SV2A, CYB561D2, CD72, KISS1, RRBP1, CSNK2A2, TYMS, ECT2, PELI3, DRAM2, CBL, AKT1S1, ST8SIA6, ZNF280C, AP3M1,
COA7, B9D1, PTPMT1, PKD1L2, RPL37A, PLAA, ARHGAP20, TMEM254, YARS1, AP1S1, RCBTB2, TMUB2, TUBB, EHMT2, PKP4, SHISA6, RECQL, TRIM5, TOLLIP, MINDY1, TIGD1, KAZN, HSP90AB1, RELCH

Decreased expression (123):
TMPRSS7, ZBTB32, C6orf163, C4orf50, TICAM1, MUSK, TNFAIP3, ICAM5, CSMD3, CNTNAP4, SLC35G5, ZNF492, SLC5A8, MT1M, CYP4Z1, TRAF3IP3, CAMK1G, MST1R, ZPLD1, NELL1, MYO16, ACAN, CD82, MMP28, KRTAP5-11,
SYCP2, CLCF1, GTSF1, EGR2, MBOAT4, FDXACB1, ST6GALNAC1, STRC, CFAP157, GABRR1, S100B, TLR5, PYDC1, CCDC92, REEP1, KLRB1, GSTM3, H4C4, SLC25A51, TRIM34, TCF3, HLA-DQB1, TNPO1, WIPF1, TPP2,
RAB19, BEST1, OGFR, GOLT1B, POU3F1, MTCP1, DDX24, ICE1, CGRRF1, ARID5B, ZNF30, TMEM14B, OBI1, ACADS, CTF1, OXTR, CATSPERT, NBPF20, TRIB2, MIOS, FBXL19, FSTL3, CAPN10, SESN1, SIK3,
CCDC71, GPAM, PCDHB4, MAFA, MALSU1, B3GNT9, CD164L2, GPATCH4, PLEKHA6, STAB2, DNAJC6, FBXO4, THYN1, ZNF625, XIRP2, PLEKHD1, ERN2, ANPEP, DYNC1H1, RPGRIP1L, LRRC42, VARS1, SLC25A15, MAPKBP1, MTCL2,
CFAP69, STRADB, PDSS2, SDHD, SMG8, GPC5, PNPO, JTB, RBM15B, BLTP3A, ADAMTS12, LPCAT4, FBXO36, SP3, ESYT3, AP2A1, POLR3G, ZBTB37, RABL2B, ZNF174, NR3C2, CEP135, FAM241A

Gene set: ACAD8
acyl-CoA dehydrogenase family, member 8. This gene encodes a member of the acyl-CoA dehydrogenase family of enzymes that catalyze the dehydrogenation of acyl-CoA derivatives in the metabolism of fatty acids or branch chained amino acids. The encoded protein is a mitochondrial enzyme that functions in catabolism of the branched-chain amino acid valine. Defects in this gene are the cause of isobutyryl-CoA dehydrogenase deficiency.[provided by RefSeq, Nov 2009] (NCBI Entrez Gene Database, 27034)
